Perturbed factor: SMARCA2 (DataSet_03_377)
Organism: Homo sapiens
Source: KnockTF
Method: differential expression after knockdown or knockout of a transcription factor or cofactor; direction is not given

Most changed genes, in the source's order (500):
PRSS35, TECRL, CLEC12B, MTNR1B, FLJ16779, KCNIP4, ADCYAP1, BIRC8, CCDC8, LYG2, MIR659, VSTM1, CRH, CMTM2, MGC27382, SRMS, GDPD2, GPC3, C7orf57, LY6H, PRSS38, HMX3, POU5F1P4, ABHD12B, GLI1,
EID3, NXF3, GRIA1, CCDC158, CPLX4, RSPO1, TEX13B, TTC36, IL17REL, GRIN2C, PLA2G10, COL20A1, DPPA4, MYH8, BAALC, GIMAP8, SLC24A5, KIF19, RFX8, SNORD18C, RERGL, HGF, TNN, CNN1, CHRM4,
SERHL2, SLC4A9, LPAR6, SPIC, RSPH6A, UGT2B10, FAM182A, TSKS, LYVE1, DSC1, TMPRSS11D, ODF1, ACSM1, FAM107A, XIRP1, SP7, DSCAM, VAT1L, C3AR1, FADS6, CD19, LCK, IDO2, ARHGEF15, SNORD58A,
OR2A9P, PSG11, TAS2R38, AARSD1, ABCD2, SPHKAP, ATCAY, RFPL1S, RGMA, NLRP4, COXFA4L3, WNT16, F7, CD84, ADCYAP1R1, DAZL, PRODH, SNX15, OPRM1, SFRP5, MYOT, PXDN, PKDREJ, EMX1, SLC25A47,
CYP1A2, GPR32, CRHBP, LIX1, SLC25A48, SCHIP1, GLYATL2, BSND, RETNLB, SLC2A2, CMTM5, SYT9, ZSCAN4, RGPD6, PGPEP1L, PSG9, AKAP14, HLA-DQA1, GUCA2A, KCNMB2, OXCT2, OR2H1, SIAH3, PSG7, SNRPD2P2,
OR1J4, GUSBP4, SCARNA16, RAB39B, CALCRL, CKM, SEMG2, ST6GAL2, ENTPD8, CNBD1, SLC5A10, SLC5A5, WNT9B, KRT38, PAGE2B, CDRT4, SNORD27, SMARCA2, COL3A1, UCP1, TP53AIP1, BCL2L14, RAB25, FCGR3B, RNF183,
ZNF556, DPY19L2P3, KIF5C, PDYN, STMN2, TECTB, TMEM229A, ZDHHC22, SLC2A7, CAMK1G, ZFY, PKD2L2, DDX43, BPI, CNTN3, FASLG, RARRES1, GNRH2, APOBEC3A, KCNC1, GSC, CD180, GJA10, CELA1, FNDC7,
FCRL5, CLEC1A, SLC28A1, MPV17L, PGLYRP3, UROC1, KCNJ9, ZCCHC18, CD300A, SCN11A, SFTPB, GPR183, MUC7, CYSLTR1, PARP15, UMODL1, OR2T8, MRGPRX3, ZFP3, NPSR1, CLEC17A, KIR2DL4, SERPINB13, MYL4, SYCP1,
SNORD1B, SNORA55, OR2L2, SPANXN5, MT1H, SNORA22, MIR570, SNORD94, SNORA49, TSTD1, EBF2, PSG3, HLA-DQB2, MORF4, SCARNA10, L1TD1, ANKRD20A1, SNORD95, PNLIPRP2, CCL4, MIR7-1, SLC1A2, SYP, PYY, FSTL5,
NDST4, EPHA6, SLC1A6, KLRC4, CCL22, TREH, ABO, SCN9A, CA14, KRT14, WNK3, GCM2, KLRD1, PHYHD1, HTN3, ACTN3, SERPINI1, NKAIN4, DRD4, DQX1, KRT5, AVPR1A, FAT3, MEFV, ADAM7,
CABP7, TUBB1, MAP1LC3A, LHX3, KHDRBS2, KISS1R, CPXM2, AKR1D1, ADORA2A, DHH, LRRTM2, OTOA, RHO, GPR34, KLF17, TAS1R1, MYT1L, KRTDAP, NOXO1, C6orf15, KRTAP1-5, ZNF280B, NLRP12, SUN3, ANKS1B,
STAB1, LMCD1, PROK2, SLITRK6, IL34, CTCFL, TUBA1A, RAB19, MXRA8, CLEC7A, CIITA, ANGPTL4, SPAG17, KLHL4, JPH4, CYP26A1, CDH9, PROC, GYPC, RFTN2, PI16, CD7, FAM9A, MACC1, MAGEB1,
INSL3, ATP1A2, LHFPL5, SIGLEC9, SLC38A5, GABRB1, DNAI1, STYK1, RASGRP4, TRIM40, FGFBP2, ARK2C, SYT11, PCDH12, PCDH9, TRIM67, HEPACAM2, SULT1A3, OTOP2, DLGAP3, SPNS2, MPO, CEACAM21, SLC6A7, LRRC7,
C6, CCDC85A, EPHA8, SPP2, AMPH, CEBPE, IL12RB1, HRH3, CCL17, ZP2, MYL10, CACNG1, RFX4, TTR, CD244, HIF3A, GUCY2D, REG4, CFHR5, AMHR2, BTG4, UNC13C, CHRNA1, CBLC, AQP10,
NR1I2, SDK1, MEPE, DKK2, PDZD9, SLC30A2, TRIM63, CPA2, ZNF890P, ICOSLG, HK3, PTGER1, FAM151A, FCAMR, CAPN13, NEUROD1, FBXO40, FBXW12, HTR4, TRPV6, PDZRN4, NELL1, DPEP2, LAIR2, SFTPC,
RNASE2, USP50, FUT3, GRIK1, PRL, HOXC5, HSPB7, CA5A, FBXO39, YIPF7, ZNF366, CD28, HEPHL1, KCNB2, GRIN2A, KRTAP20-2, TRIML1, DHRS7C, TCEAL2, OR6A2, MORN5, C16orf54, TNFRSF4, TMEM72, AGAP4,
LRRIQ4, LIPI, NKAPL, ZAR1L, OR1J2, TUBA3C, PEG3, B3GNT6, EGFL6, ZNF521, LAYN, SPDYC, SLFN12L, SNORA66, SNORD66, SNORD30, AS3MT, KRT42P, FXYD7, RFPL4A, HSPA7, FAM66E, SNORA47, UOX, RPL23AP64,
UGT1A10, KRTAP19-3, SPRR2F, PRR5-ARHGAP8, MIR3189, RNU4ATAC, MIR4257, CSAG2, FAM106A, RIMBP3B, CCL14, GPIHBP1, OR2S2, BCAN, PPBP, TRO, PHYHIP, SYNPO2, RSPH4A, DNAJC5B, RXFP4, CACNG7, PHYHIPL, IFNB1, PLAC8,
MSMP, RNF17, CA11, RSPH9, HAS2, HES7, GDNF, SCARNA7, PADI2, PLA2G4D, PSG1, AHSG, TLR10, ABCG4, TMEFF2, CHST8, HOXD9, ZSCAN10, AKAP5, SLC5A4, SLC22A25, GLT1D1, TRIM72, SNORD104, BMP5,
PLAU, S100A12, RUNDC3A, NAP1L3, KRT27, CSF1R, CLDN16, S100A8, CDH10, CLDN1, NCF2, PKP1, OIT3, NPFFR1, LYPD6B, CIB4, CADPS, PGAM2, LRRN1, PXT1, SNORD89, NTF4, UGT1A4, HP, BLID
